Set: BB-89-GD49_1uM
Species: Homo sapiens
Database: Harmonizome dataset NIBR DRUG-seq U2OS MoA Box Gene Expression Profiles
Description: Dose=1uM, phosphodiesterase PDE5A Inhibitors targeting PDE6A, PDE6G, PDE6H, PDE5A (Novartis, 5212)
Link: https://pubchem.ncbi.nlm.nih.gov/compound/5212
Set type: drug perturbation
Association: gene-drug perturbation associations by differential expression of gene following drug perturbation
Measurement: gene expression by RNA-seq

Increased expression (3):
- RPL37 (ribosomal protein L37)
- VAPA (VAMP associated protein A)
- NDUFA11 (NADH:ubiquinone oxidoreductase subunit A11)

Decreased expression (2):
MBLAC1 ZNF740
